Organism: Homo sapiens
Source: Enrichr library Disease Perturbations from GEO
Set type: genes differentially expressed in disease samples or models against controls
Resource: http://www.ncbi.nlm.nih.gov/geo/

Up-regulated or higher (262):
ABCA8, ABTB3, ACSS3, ADAMTS3, ADCY2, AKAP14, ARHGAP18, ARHGAP29, ARMC3, ATF3, ATL3, ATP1A2, ATP8A1, AVPR1A, BAALC, BAIAP3, BCKDHB, BEGAIN, BSCL2, C1orf198, CA14, CALB1, CALCR, CALCRL, CCDC198,
CD36, CENPT, CFAP126, CFAP43, CFAP70, CFI, CFLAR, CHMP1B, CHRM3, CNPY1, CNTN3, COL12A1, COL1A2, COL24A1, COL4A1, COL4A2, CORO2B, CPE, CTSC, CYP26A1, DACH1, DCC, DCN, DCT, DDX60,
DDX60L, DEPTOR, DIO3, DLK1, DNER, DOCK10, DRC1, DYNLRB2, DYNLT5, EBF1, EBF3, ECEL1, ECM2, EFCAB13, EFCC1, EFNA5, EFNB2, ELAPOR1, EPAS1, EPHA7, FAT4, FBLN5, FGF14, FIGN, FIP1L1,
FLJ41170, FNDC7, FOXP2, FRZB, FST, FSTL5, FZD6, GABRG1, GDF10, GDPD2, GLI3, GNAL, GNG2, GPX3, GRB10, GREB1, GREB1L, GRIA1, GRIA2, GRIA4, GRM3, GYG1, HACD4, HECTD2, HS3ST3B1,
HSPA1A, HSPA1B, HSPA4L, IFI6, IFITM1, IFITM2, IFITM3, IGFBP2, IGFBPL1, IL13RA2, ITGB3, ITIH5, KLHL4, LINC00537, LMNA, LOC100288160, LOC285847, LOC613266, LPCAT2, LRP2, LRRC17, LUM, LY6H, MAB21L1, MAB21L2,
MAL, MAMDC2, MAP2, MAP3K19, MARCHF1, MATN2, MBNL3, MEG3, MEIS1, MIR127, MIR136, MIR154, MIR218-1, MIR323A, MIR377, MIR382, MIR410, MIR431, MIR487A, MLIP, MMP2, MMRN1, MNS1, MYO3A, MYOF,
NALCN, NEBL, NEFM, NEK11, NET1, NKAIN2, NKAIN3, NLRP2, NOVA1, NPR3, NR3C2, NT5E, NTS, OCLN, OR7D2, PARP14, PAX3, PCDH10, PCDH9, PCDHB5, PCYT1B, PDE1A, PDE1C, PDE7B, PEG10,
PHLDA1, PI15, PIEZO2, PIP5K1B, PLCH1, PLCZ1, PLEKHG4B, PLPPR5, PLS3, PON2, PPARGC1A, PPP1R14C, PRTFDC1, PTN, PTPRN2, PXDNL, RBM24, RBP4, RERGL, RGCC, RGS6, RIPOR2, RNA18S5, RNASEL, RNF43,
RNU5D-1, RUNX1T1, RUNX2, SAMD9, SERPINI1, SETBP1, SFRP4, SH3RF1, SIRAL2, SLAIN1, SLC16A9, SLC35F1, SLC6A5, SLC7A8, SLFN11, SLFN12, SLFN13, SLFN5, SLIT2, SMOC1, SNORD113-3, SNORD113-4, SNORD114-2, SNORD114-26, SNORD114-3,
SNORD114-6, SPATA18, SPOCK2, STOML3, SV2C, SYT10, TACC1, TENM2, TENT5A, TESC, THSD7A, TIAM1, TLE1, TMEM71, TNFRSF11B, TOX, TOX3, UNC5C, UST, VCAN, VEGFC, VEGFD, VGLL3, VWA3A, WDR91,
WNT5A, WT1, WT1-AS, ZIC1, ZIC2, ZIC4, ZMAT4, ZNF154, ZNF280D, ZNF423, ZNF717, ZNF804A

Down-regulated or lower (336):
RTN1, CNTN4, ARHGEF6, PLP1, SLC35D2, CDH11, CPNE4, ST3GAL5, BNC2, LRAT, LIX1, CHRDL1, HOXA9, RELN, SORCS3, B4GALT6, ANO5, FZD7, DLGAP1, TMEM132A, NOG, SDC3, ROBO2, SALL1, ABLIM1,
POPDC1, RNF148, RASGRP1, MFSD2A, SLC6A11, HEY2, ADHFE1, SEMA6D, ITGA6, NPAS2, ASCL1, SORCS1, S100A16, TAAR3P, TRHDE, AQP1, FAM135B, GYG2, RXRG, PCDHB9, CTNNA3, GABBR2, NEXN, LINC01106, C4A,
KCNJ10, RAPGEF4, GATA3, SEMA4C, RAB31, SNX10, MIR9-1HG, TENM4, ELN, MGC24103, DAZL, HOXA3, CYYR1, CAPN5, SLC30A10, LGR5, HOXA5, NXPH2, FBXW7, CLGN, SOX6, PXDN, CHST9, IGFBP5, SPP1,
CTXN3, KCNH1, TMEM108, PCDHB10, IGSF9B, ITGA3, TRIM36, MYO1B, PRSS35, SLC38A3, KIF1A, SNX31, SLC44A5, MIR9-1, PCDH11X, NNMT, KANK1, P3H2, PMP2, KLHDC8A, HOPX, BCL6, STC1, RHOB, LINC00470,
MGST2, KALRN, ABCB4, GFRA1, KCNA4, SPAG17, PALM2AKAP2, CTDSPL, FBXO32, ME1, ADAMTS17, FRMPD3, CHL1, SULF2, SLC4A4, PRKX, RORA, PRKD1, LAP3, GPT2, PCDHB12, CPED1, PGM5, MOXD1, ZNF702P,
PLD5, CNTNAP5, SEMA3A, SLC6A9, SKAP2, MAN1C1, CATSPERB, PPFIBP1, PTGIS, SPATS2L, CTTNBP2, TNFRSF21, F2R, RHPN2, GUCY1A2, NDRG2, PCDHB16, SYT17, DNAH11, SLC16A12, VLDLR, GRPR, DIO2, ALDH1L1, IGSF11,
HEY1, SCN1A, SERPINE2, HOXB7, TMEM132B, PSRC1, B4GALT1, ARHGAP42, SYTL2, PTPRO, GRIN2A, TMEM132E, LAMA5, HSPA2, TENM1, HOXB6, FAM13C, NKD1, DDIT4L, PLEKHB1, SLC6A6, CNTN1, SST, F3, EPB41L4B,
SOCS2, SCUBE2, TACR1, STK17A, TSPAN12, GSTM2, MDGA2, NOTCH1, HOXB8, ITPR2, ARHGEF4, HP, HKDC1, EPHA5, HOXB5, GJA1, KHDRBS3, CDC14B, CLDN1, NCAM1, ELOVL2, SLC1A4, IGFBP7, HOXB9, APOL4,
FAM181B, GCLC, PAMR1, NABP1, SLC22A3, HES6, CLMP, AQP4, DNM3, STEAP2, SMARCA2, ADAM19, TCIM, RNF220, SPON1, GLRA2, ADCYAP1R1, ERRFI1, SH3GL2, PCSK1, DBI, CRYAB, LHFPL3, STAC, BCAT1,
EVA1A, AOPEP, MERTK, GDF3, GALNT13, HHAT, PTCH1, VSTM4, KCND2, SPARCL1, GASK1B, LHFPL6, RBMS1, MAOB, KCNQ3, KCNMA1, FLJ36840, GFAP, AQP7, TSPAN18, ADAMTS15, ACTA2, LUZP2, PTPN3, MAP7,
TNR, EFEMP2, LOC284581, SFRP1, NAMPT, EVA1C, CDC25B, AMIGO2, ST8SIA5, IL1RAP, PDGFC, SLC47A2, PLEKHH1, DIAPH2, ZDHHC14, WHR1, PLAAT2, ENTREP1, HOXB4, SPOCK1, GNPDA1, PFKFB3, SCARA3, ACTN2, NKX6-1,
ADRA1A, LRIG3, EPHA3, RBP1, GRIK1, CSMD1, TIMP3, DUSP10, AKNAD1, PRKCA, ARHGEF28, SATB1, ALDOC, IL1RAPL1, PROX1, FMNL2, ELL2, DCHS2, ACTN1, GRIP1, HOXA7, ASTN1, HOXA6, LOC100133106, MOB3B,
NEDD4, BCAN, SLC34A2, PLPPR1, HAS2, FGFR2, SLC7A2, NTN1, PRUNE2, CADPS2, HOXB3, DTHD1, TSPAN2, ARAP2, NPTX2, S100A10, MFAP3L, DNAJC15, ADCY8, CYP1B1, SERINC5, FJX1, VWA5A, CXCL12, SLC17A8,
PTCHD1, PGM5P2, ATG4C, GAS7, ACTG2, SLC7A3, SLITRK2, EPCIP, MGAT4A, ANOS1, PCDHB4

Gene list: schizophrenia DOID-5419 human GSE25673 sample 892
Study: GSE25673
